Gene set: CRCGN015_HEPG2_48H:J23
Species: Homo sapiens
Database: Harmonizome dataset Carcinogenome Chemical Perturbation Carcinogenicity Signatures
Description: 2,2',5,5'-tetrachlorobenzidine 33.66 um perturbation at 48 h in HEPG2 (Carcinogenome)
Set type: small molecule perturbation
Association: gene-small molecule perturbation associations by differential expression of gene following small molecule perturbation
Measurement: gene expression by L1000 assay

Increased expression (1000):
NANOS3, PMAIP1, TRIB1, PSMD2, FHL2, SMIM40, GRB10, SOX4, DSG2, S100A4, IL4R, H2BC21, CLDN7, TOMM34, FUT1, ACOT9, PPOX, MEAK7, CACNB3, CLCA4, TUBAL3, MMP2, CHAC1, TMSB15C, THBS3,
SPATA7, JOSD1, MVP, MS4A12, CNGA1, TRNAU1AP, DNAJB2, RLN2, AP4M1, PIK3CA, ATOSB, TMEM184B, B4GALT5, TRIM36, GCG, TMEM40, RTL8A, GULP1, DYNC1I2, PLSCR3, ZNF74, RHBDF1, STAP2, PTPRR, PTK6,
IRF6, PRR15L, AIPL1, CLDN8, DYNC2H1, VPS37B, SPSB1, CSNK1E, ARHGAP22, ATF3, EHF, PLAU, GUCA2B, OPTN, KALRN, CLK3, FEZF2, SARS1, WDR7, CHN1, B3GALT5, ZNF250, CDH9, POLD4, PLEKHO1,
NMBR, EGFR, RGL2, KLF6, WDR13, SYN2, ITGA5, KIF3C, TUBB6, CYB5R2, RPS6KA6, DNAI4, SOCS2, YEATS2, DNAJC28, OR2B2, CD9, PTPRN, MRPS17, TSPO, CACNA1C, PROCR, ZSCAN9, ROBO3, MMP27,
AK5, SST, KRT12, TOP6BL, TAGLN3, ARL14, UBE2L6, VPS16, GTPBP2, SLC30A4, ARHGAP8, DOP1B, VPS50, DUSP5, PLEKHA6, ARL4C, PPP2R3A, EXOC1, LAMB3, VTCN1, OR1E1, H2BC17, KISS1, ARMCX1, RHOC,
TRIM68, ELF5, DDAH2, OVOL2, THEMIS2, ELAVL4, B3GALT4, DOC2A, PAOX, ENTPD1, KCNS3, SLC35C1, PCLO, IMPG1, FOSL1, IL5, CBY1, RMC1, LGALS13, BPGM, GLRA3, CAPN11, IL36R, BBS9, SPINT1,
CHST1, NSUN7, LARP6, IL15RA, ZFP36, ARMCX2, ICAM5, SSX1, ZNF682, APOBR, OR1A2, PLP2, IL12B, H2AC19, RNF44, CAV1, WDR47, NEK11, CCDC121, CEACAM7, PLAUR, CMAS, KCNB2, SIRT4, EMILIN2,
MSI1, ADCYAP1, MYH4, ZNF415, CHRNB4, MARK1, PRSS16, MAPK12, CHD6, DGKB, S100A6, IAPP, CLEC5A, MMRN2, PDCD1LG2, EFL1, ZNF23, VEGFC, AGPAT4, CALHM2, PLA2G2F, KRTAP9-9, FLII, BTC, INSL5,
NOD1, STX4, NABP1, H2BC11, PRR16, PSORS1C1, MMP10, ADAM2, PRDM9, NCF2, MLLT11, SMPDL3B, TRIM13, IFT56, GJA9, GABRB3, STEAP1B, BEX4, GCM2, SCARF1, GHRH, TES, LMBR1L, SLC4A3, SAYSD1,
MCCC1, FYN, SCN3B, N4BP3, CAMTA2, PYGB, FGF5, IFNA5, RAD21L1, TAS2R16, MYF5, LOC100652777, EXOC6B, CDADC1, VIM, ADAMTS5, OSBPL1A, KATNBL1, CYP17A1, CYRIA, MSANTD3-TMEFF1, SLC37A1, SLC27A6, PTBP2, EFHC1,
SLC49A3, FAM131A, PRMT8, ZNF804A, NHERF2, TAS2R8, NT5E, FAM90A1, LDAF1, SH3TC2, EFNA4, CA7, PTPRF, CDH8, ZNF80, ELMO3, AQP8, CNTNAP3B, ZNF214, UPP1, NOL3, ATRNL1, OR10H3, PTPRT, GPR15,
MUC2, MROH9, GCNT4, CRHBP, SYT13, MAGEC3, CCR3, H2BC3, CIAO3, PRKN, CDCP1, RASL10A, SPON2, TRIM45, ENTPD3, ACOXL, KNL1, CRISP2, MAP7D1, NFKBIE, CKMT1A, DDX41, TTLL7, ZNF81, GPRC5D,
BTBD8, DBN1, RPS6KA2, PLA2G4A, SPATA17, AHNAK2, TNFRSF11A, SCGB1D2, MAPK11, SPICE1, CRYBA2, TRPA1, CSRNP2, STYK1, HCN4, KIAA0408, ABL2, SLC25A24, JCAD, PDE6C, LDOC1, HOMER3, BDKRB2, TIE1, HTR6,
VPS8, ZNF155, NCALD, TP53I3, CEP15, ETHE1, ST7L, LRRC49, DNAJB5, SPTLC3, NFE2L3, RTCA, EFHC2, RUFY1, KDM6B, ZNF613, ZNF354A, SH3GLB1, HOXD12, PF4V1, TRIM49B, YWHAH, RAPGEF4, FOLR3, ANGPTL2,
TMPRSS2, ACR, CLDN14, DCX, CFAP43, TSBP1, LRRC2, ZNF157, TSC22D3, LUM, PPARGC1B, IL24, NPHP1, PNMA8A, EML1, STOML1, EMP1, HBP1, GTF2B, PCDH11X, KCNA10, TMEM156, NTAN1, TIGD6, SSTR2,
CLPS, AHNAK, CNTN5, PGR, LARGE1, GRIK4, LIN37, TESK1, DHRS9, MAGIX, GRAMD1C, IFNA1, TCF7L1, H1-2, JUP, ZNF750, HOXD3, STXBP3, NTRK1, IL26, CABP1, CYP11B1, GAGE8, MORC1, CPAMD8,
MAGEB4, BRS3, UPK1A, CCL7, GOLGA6B, KLF11, ETS1, TMBIM1, AANAT, SMR3A, OR2W1, TBX1, INSM1, LAMB4, ZNF674, INA, TUBA4A, FABP6, UPK2, EPHA2, CA1, SPATA1, THSD4, OR10H1, YPEL5,
CTBP2, CDKL1, NAGK, NPVF, PKD2L2, TEX12, ZNF133, IL1B, CACNG3, EIF3D, WDR44, MAGEB3, GNGT1, A4GNT, PLA2R1, RND3, TNFSF15, ST6GALNAC5, ZNF701, CHRM5, ANO2, CCNL1, FRMPD4, JAK2, KLF8,
ASXL3, DIPK1A, ZNF257, ADGRE5, RIPK4, AGBL3, HSD3B2, PPIAL4H, HAND2, FCER1A, CRYBA4, PAX4, PLA2G1B, CSN1S1, STC1, SPSB3, KCNA1, FBXL7, USP29, SCN11A, KLRF1, EFCC1, POU6F2, HSFX2, TLR3,
PARP11, GABRA5, PDE12, CD24, RORB, TPH1, RFX3, OR7A10, TJP3, MYH1, ZNF350, GFM1, KCNH2, SLFN12, PCDHB8, CNKSR1, ESM1, ALX3, GRIN2A, PHF24, BNC1, LAMTOR5, TRIM21, AGTR2, SECTM1,
OR11A1, QSOX1, FBXL8, JHY, ARMCX5-GPRASP2, ATP1B4, CPA1, ZNF34, NEUROG2, ADCY2, TNNT1, ZNF75D, POU1F1, PTH2R, CD200R1, TAS2R9, FAM204A, APOL5, LYPD3, DUOX2, ST18, SEPTIN5, LRRC8B, TAX1BP3, NTNG2,
HRH4, ABCC4, SBDS, ZFYVE26, RNLS, GUCY1A1, ISG20, UCP1, KCTD14, VGLL1, MFSD6, TMEM127, TAS2R3, CASP5, GTPBP10, NR2E3, MOCS1, TIMP2, PRUNE2, EPHA7, CNKSR2, PLSCR2, STEEP1, SLC25A30, FAIM,
DAGLA, FAM135A, OPN1SW, AMIGO2, HOOK3, SERPINI2, RAB6B, MMP24OS, PRAMEF13, NXPE4, PDE6H, USH2A, INSRR, ADAMTS20, GK2, TAS2R1, TIMP1, TSPAN2, RFPL1, GABRG2, CHRM2, IFT54, C2CD2, ELAVL2, VCL,
ARMCX4, CAPN1, TWIST1, RNF25, EFNA5, CKMT2, PPP1R13B, SLC35F2, KERA, OLFML1, ZDHHC13, PLPP2, ZNF215, WNT7A, SLC2A4, RIN2, MAP3K7CL, PDCD10, HDHD5, FGFR2, EPN3, MMRN1, RRH, DNAL4, TACR3,
OTUD7B, GDAP2, ZNF254, PLAAT2, MFN1, ATXN3L, PPP4R4, ZNF514, KRT7, QTMAN, KCNK13, HOXB8, ADGRF1, IPO13, KIF24, CASQ1, BEND5, FCAR, KLF7, GUCA2A, C5AR2, PAPOLB, TMEM132A, ADRB1, TGFB1I1,
XCR1, MTMR11, GNAT2, BBS7, PFKP, WNT7B, ADAM21, CD163L1, PNLIP, ADGRL4, ZNF32, ELOA2, ADAM8, PHF14, ADAM18, LHCGR, TFAP2A, MYCT1, SUPV3L1, TNFRSF6B, GBP2, CLDN4, PRRG2, ARHGAP29, STXBP5L,
DNAJA3, EFS, ST8SIA3, PRKCE, PDE2A, SCN3A, NDUFS2, HECTD3, ATP11B, DNAH2, SPACA1, HCRTR1, IL1RAPL2, IFNA8, NR5A1, ARHGAP25, MLNR, GPR63, SLC7A4, MSTN, PBOV1, SOX18, VHL, TTC4, ZNF362,
NME5, ADAMTS1, SLC34A1, PDHA2, HIF1A, KATNIP, ADAM29, TMEM140, CMKLR2, ZNF471, TRIB3, OCM2, KCNH6, CLIC5, TRPC7, CA4, WNT5B, PAQR5, HINFP, CRX, STMN2, INHBB, BRDT, VNN1, HTR1E,
ZBTB17, WNT6, IL25, RAB31, CLTB, H2AC4, ZFTA, NDUFAF5, PEX5L, GMPR, GRIK3, LRIG2, TNFRSF8, RAP1B, GEMIN8, ETV6, NFATC4, PATJ, TEX13A, CLUL1, FCGR3B, RAB11A, CYTH2, TTLL1, LINC02854,
MAPK13, NDRG4, BMP3, RERGL, BTG4, MSH4, OPN1MW3, GNRH1, OR2F1, RTP4, SRI, RIPPLY3, JPH3, MAPK8IP2, ZNF780B, IFNA16, MTRF1L, GCC2, KCNMA1, GABRP, PURG, CYLC2, LINC02210-CRHR1, CSRP1, SLAMF7,
TLX2, BTN2A1, CDC42EP2, POLI, ZFAND5, PPP1R3A, PEA15, NPBWR2, MTMR7, ZNF440, IFNA21, KRT37, TRPC4, ARSJ, RIC3, ZNG1A, HTN1, SLC14A1, BSN, SPOCK3, MAGEA9B, FAM32A, HUNK, BMP5, IER5,
ARHGAP28, NEDD4L, PALM, HDAC9, LRAT, CD40, PTHLH, HOXD9, SCGB2A2, NOX3, FAM13C, P2RX3, ING4, PRND, NRDE2, ZNF225, KCNN3, LCOR, MAPK7, LILRB5, FMNL3, USB1, CRLF2, PDE10A, PYY,
VWA5A, PDE6B, ADAMTS6, GRM6, GPR25, TRPC6, TP53AIP1, ZNF550, ABLIM3, HILPDA, IFNW1, RRAS, CDY1, EPHA3, FGF7, SERPINB2, LPCAT4, HSPA6, KRTAP2-3, IFNA10, NOS1AP, PDE1A, NXF3, OR2J2, OR10H2,
KRTAP5-3, EFNA2, NIPSNAP2, SYCP1, NOVA2, CAVIN3, PTPN1, OR12D3, KIFAP3, ZNF234, SARM1, RAI14, ARL15, CCDC144A, KRT32, GPR75, PRSS3, CHST4, IFT74, CALCR, SCPEP1, SPATA6L, KLF4, ANKS1B, LAMC2,
CTAGE1, SPO11, CFAP68, OR2F2, CCL11, NOTCH1, FLT1, SIGLEC6, UGT1A8, TCF21, KCNC4, TBCEL, SOX11, FEM1C, RAB11FIP5, NACA2, PPP1R15A, DRD1, SMIM5, PLCH2, ZNF132, RHBDL1, CAB39L, NFIX, OR2J3,
KLHL4, TMEM158, RADX, WBP4, PTGFR, MPP3, CABP2, TEX11, PHOX2B, AMELX, PIK3R5, RAVER2, STMN3, MUC1, RTN4, MTAP, DOT1L, RNF17, DRD3, KMT2D, ATP6V1E1, TMEM47, OSBPL2, CST5, TLR8,
CYSLTR1, TUFT1, CELA2A, UBQLN2, H2AC6, SLC35G2, FFAR3, EMX1, ACKR3, RSBN1, TENT4A, ASMT, TNP2, CNKSR3, RAD51B, DNAJC13, TRPC5, ADAM30, EGF, RPF1, THOC5, DDX27, DIAPH3, CCRL2, GBX2,
OR10J1, IFT140, POU3F3, MGAM2, PACS1, MAGEB1, CMA1, OR3A1, TMEM223, SLC52A1, FSHR, SH3BGRL3, MPIG6B, RASAL1, CCDC68, ADRA1A, RTN2, OR2H1, ZFP2, DNAJC17, ARHGAP32, PDE5A, VGLL3, GNG11, ZPBP,
ZNF391, SNAPC4, LRIT1, ADAMTS8, LEFTY1, S100A5, SPAG7, FGF23, KIAA1549L, BCL10, ZNF195, CDPF1, ICE1, ARPIN-AP3S2, VPS37C, GPR161, HSPBAP1, PUM3, PLEKHG3, IL10, COL6A3, B3GALT2, DHRS7, CFAP298, KCNV1,
STK38, PRSS50, HTR2A, PELI1, NYX, GFOD2, FOXE3, TAS2R13, GUCY1A2, KLRC4, GBA1, TRIP4, NAMPT, AICDA, TSHB, ALLC, CETN1, OR2H2, TM6SF1, HSD11B2, ZNF43, VPS35L, BRSK2, MGAT4C, FSD1

Decreased expression (1000):
APOA2 APOH S100P ALDH1A1 CEBPA ADI1 ETFB SLC5A6 MCM3 RPS4Y1 CCNA2 PECR SESN1 ASF1B PLAC8 AHSG TOP2A RHBG C5 MTHFD1 PLK1 BIRC5 DHFR SERPINC1 ITIH2
CDC20 SERPIND1 PYGL APOB APOC3 AKR7A2 PSME2 APOA1 KIF20A RAB4A GINS2 APOM HMOX1 ARL5A SEC31A PGM1 GPC3 DBF4 CDKN3 SOAT2 PYCR1 RACGAP1 TF CAPN7 RPS6KA3
AMBP FBF1 SLC25A13 A1CF IPO4 NUP210 CPB2 HPD RHOB MAT1A NUSAP1 ASPSCR1 TRMT5 PIPOX MYBL2 GCSH SLC37A4 PTTG1 AGMAT QDPR TPX2 HACD2 ANXA5 PSMD10 SERPINF2
MBNL3 CENPA SHCBP1 RBP4 MGST2 MAGED1 SLC17A9 PARP1 PROM1 NUCB2 C4BPB ATP5ME HSDL2 APOC1 UQCR10 ENOPH1 S100B TMEM214 CD320 CYP27A1 DHRS4 PDIA6 NME4 SNX5 MTTP
CDCA3 SAC3D1 B4GAT1 KDELR2 PRCP KIF14 PCLAF PROS1 CDC45 CNIH1 CCNB2 RPL36A PRC1 APOE SLC27A2 PSMG1 TMEM97 TMX1 EML4 F7 SH3D19 HMGB2 CFI CCL16 MRPL3
INPP5A ADH6 ANP32B EMC9 APOC2 MCUR1 SSR1 RPS15A CPVL SLC2A4RG ZWINT MAD2L1 DCXR PTDSS1 HSPA5 ATP5MC1 GPX3 SUV39H1 MKRN2 PBK ASGR2 LIME1 DECR2 CNNM3 MCM10
LRRC59 EZH2 GAMT BLMH PSME1 MCM6 HMGN2 MCM5 PPM1D TUBG1 NCOA4 TACC3 ATP5PF NDUFC1 KDELR1 FDFT1 MSMO1 FEN1 CENPM SPAG5 SRPRB ABCC2 FAM169A PDLIM1 TIMM9
LGALS3BP LY86 UGDH ALDH4A1 ABCB6 PNPO RPS6KB1 ACOX2 OIP5 ORM2 MLEC DLGAP5 SUZ12 LYZ ATAD2 PCYT2 POLA2 DHCR7 SMG8 SEC13 ORM1 YTHDF1 RPRD2 ACSL1 POLR1A
NT5DC2 POLA1 HLF TIPIN LOC112694756 ZNF443 ITIH3 SPC25 CKAP2 CHURC1-FNTB NNT SULT2A1 ALDH9A1 SERPINA10 SEC23A BST2 KRT10 FBXO5 SNRPF NPR2 SLC47A1 CHKA FBXO31 REV3L ASCC3
GPHN ABCE1 PARP2 DOLK F5 DMAC2L DHCR24 DONSON PM20D1 PEBP1 CA5A CENPN HSD17B11 GAS2 TBP TXNDC5 UBE2C SIAH2 TEFM SCD DHX29 UXT RPL36AL RPL30 ALDH18A1
GTPBP6 KPNA2 CDC6 GOLPH3 THAP11 PPM1H QPRT FAM8A1 SLCO2B1 FABP1 PHGDH ASGR1 ABCB4 MAGT1 TRIM28 CEP43 KAT7 AGPAT5 ZNF587B CRTAP SLC31A1 SRMS CSTF3 HSD17B12 ORC6
ATP6V0E2 HSPD1 MOCS2 LRPAP1 RPL12 ALAD RPS19 NIP7 TMEM135 CCDC85C UBA2 CDK1 ASB7 PMF1-BGLAP ERBB3 ANKRD17 CHPT1 PAH ABCG5 TOR1AIP2 ODAM P4HB CDT1 COASY RPIA
KIF18B GAA JTB CLOCK NDUFA1 FANCC SERPINA3 SLC7A6 PHF10 COMMD3-BMI1 ELOVL2 KHK HMGCS1 CDCA4 UGGT1 TFB1M NUBPL SEPHS2 IQGAP2 MRPL12 GYG2 SCAF8 SNTB1 BCAS3 TM9SF1
PRPF39 SORD RPS15 FGL1 RPS13 PMPCA HAAO SLC25A1 TMED7 GMDS GNPAT DTL PRDX4 G3BP1 ZNF652 RFC3 ANP32E HAPSTR1 CMC2 NELFA COMMD1 UNKL PGC SLC27A5 TMEM184C
CDH2 IRF8 PTCD3 PURA CRYL1 BCLAF1 IDI1 TENT5A COPZ1 CYP51A1 TOMM70 POLE2 RPS26 UROS RBM14-RBM4 HDDC2 TUBD1 FAM20B AGR2 MRPS7 NIPSNAP1 RPS4X PUM2 TROAP RIOK2
CHCHD7 EIF4E ATP5MF ABCD3 FOXRED2 UBB KRR1 SCAMP2 MRPL23 MPC1 HDAC1 MCM9 HAUS4 SERPINA4 GGH GNG7 SPDL1 PAXIP1 SLC46A3 HDLBP RPL19 SLC2A2 POLDIP2 NFIL3 RPL39
DCPH1 SORL1 PAICS SEC24A LSM6 MRPS2 PPIC PRRC2A FGA CENPX TOMM20 SERPINA7 SLC1A3 CS RPS5 LCAT RBMX FKBP3 TMEM38B RPL11 TM4SF5 DCK EXO1 CTSH MKI67
KANSL2 HJURP RGN HMMR HNRNPL RPL22 SNF8 RRM2 ADH5 ERCC2 ATG9A LCMT2 AGXT MSL2 BCL7B RPS27 ZBTB24 ELAVL1 HHEX IL17RB PREB ARMC6 ANAPC1 CHPF SAR1B
MBL2 NQO2 SIGMAR1 EMC8 RPL13A YTHDC1 HNRNPA2B1 NAA15 MRPL19 SRRM1 HNRNPD LAMC1 PDZK1 NDUFB1 RPS27A RPL27A SDHB HADH ALDH3A2 HEATR3 FOXA2 LIPT1 PSRC1 LIPC CDKN2C
NANS ALG8 RPLP1 PIEZO2 URB2 KANSL1 CERS1 NHERF1 PPP6C PGAP2 RTRAF UBE2M CDK6 ENDOG TSPYL1 PSMA3 NCAPH ERP29 ERLIN1 RPA3 POLR3B STAT3 SCML1 BRCA1 REEP4
RBM7 RPS23 NFE2L2 RMI1 RPL23A NPY MPC2 SLC43A1 RPN2 DUSP9 MTDH TRIAP1 EPB41L2 GRAMD1B RAD51C RPL4 SASH3 CNPY2 FKTN SNRPG PDE3B EEF1B2 HSPE1 DCTN4 RPL6
ATP5PD H2AX SNRNP25 ACTMAP ISCU PRDX5 URM1 GCHFR NEIL3 YTHDF3 IVD COL9A3 ALDH2 ANAPC15 PDIA4 OGFOD3 GMPPA RIOX1 CTBP1 GLDC VIL1 DBI PUS7L PDXDC1 RAB20
UNG NUCKS1 XPOT SFXN1 ANGPTL8 SP2 RPL41 NR0B2 ECHS1 TRIM26 ECHDC1 DNAJC9 PJA2 MTO1 IPO5 NUP160 THAP12 AHCY CCDC59 COX7C SLC44A1 RPS25 SLC19A1 LSM4 SAA4
ZWILCH POLR2D NCAPG2 RFC2 CHL1 C2CD5 HPR RPL9 ACOD1 CKLF-CMTM1 HMGB1 GUF1 CYP3A4 R3HCC1 EEF1A1 POLR3K HNRNPC ZFP30 ACY1 RPL35 SPOP PNPLA3 GOSR1 TEX261 ACSS3
EPN1 RNF43 PRPSAP1 CRLF1 DDOST EMC1 MOGAT2 MVD RPS3A TMED10 RPS12 CASK HADHA DUT NR1D2 GGCT NDUFB11 SUPT16H COQ2 TYR GRID1 ID3 PDIA3 GALK1 SRSF3
RPL18A AK4 SLCO1B3 SERP1 SULT2B1 AKAP7 BMPR1A EBAG9 SERBP1 TIMP4 PRKCZ CIDEB PPIA TOMM6 CD99 SKP1 USF2 RSAD1 PCBD1 FGG WDR43 EIF3J RPS18 NEK4 LAP3
IGFBP1 DPM2 RPL29 HERC5 CGREF1 ISOC1 SULT1E1 AP5S1 PRMT1 FRAT2 H2AZ2 ICAM3 NFKBIA GRPEL1 SUMO4 CLN6 LHPP RPS17 CES1 CEP85 ACADM GLRX5 RNF4 GRB2 SMARCD2
ACSF2 KANK1 OAS3 UBE4B FASTKD3 GJB1 SRSF2 TIMELESS KANK2 TOR1AIP1 TBCA RPL27 LARP4 FIS1 ATP5F1E SMC1A IDE SHMT1 SETD3 BAHCC1 DCAF11 ABAT CFAP20 ARL6IP1 UBIAD1
CBX5 AZIN2 UAP1L1 PSIP1 FTCD MSH3 ALDH5A1 LBR TENT2 WWC2 ATP5MC3 SLC25A10 ID2 SRSF10 PCBP2 MYCBP HNRNPDL IKZF5 TBXT NUP54 TECR EDF1 C4BPA NR3C1 ZNF556
MED28 PRKAR2A CHMP4B GSTT1 ZNF512B FOXN2 TUBGCP4 NQO1 DDB1 SLC25A5 MCCC2 UBE2S ZBED1 TFAM FUBP3 RPS29 ZCCHC8 UBA52 C1QTNF3 DAG1 GTSE1 CD164 SEH1L FLVCR2 PCF11
POLE3 FXN GRSF1 SFMBT1 COX7B GTF3C4 PPP2R5D MAZ PA2G4 SEL1L3 CMPK1 E2F6 ZNF761 RPL32 MGAT4A PPT1 PGM3 RPS11 RPS10 DDX49 IMPA2 RMND1 PRUNE1 MRPS27 ELOA
TIMM10B MAP3K2 SLC22A5 ATP7B MPHOSPH9 YY1 RRM1 COIL IGFLR1 MRFAP1L1 PDLIM2 SNX24 GOLIM4 ASTN2 KIF4A CLDN15 PEX12 RBM15 IARS2 STT3A TOM1L1 AHCTF1 DDX5 ACBD3 AFG3L2
ERC1 LIN7C CBFB CALR SLC35B1 ASB9 GAS7 CDC23 USP7 POLD1 NCAPD3 MEPCE REPIN1 SRSF1 GCLM DUSP14 ALG9 COPS4 PCM1 ZNF672 TBC1D5 TIMM17B SYT2 DENND1C ZBTB11
IL6ST TMEM267 SPOUT1 CENPU AACS ACACA GLUL ASDURF HAMP EFR3A EHBP1 RPS24 CYP1A1 ACTG1 DOCK2 MDH1 PTGES3 CHCHD3 SLC11A2 HMGCR SPTBN1 EXOSC8 FAM168A LMAN1 HNRNPA3
DMXL1 USP1 TRIM25 REXO4 NSMAF RPL37 PEPD ANG SLC17A2 VTN B2M UNC119B PPIH NUTF2 COX5A SYNCRIP SLC30A10 SLC38A3 RPL7A SETD6 KCTD3 NEDD8 PANK3 OPA3 SLC35D1
KIF11 PLAGL2 MORF4L2 TIMM13 HEBP1 RPL28 RETSAT AKR1D1 MYL5 NUP37 AP3B1 PABPC3 PCYOX1 TEX2 NUDT1 CDC25C GTF2H5 AP5M1 UFM1 NXT2 TLE1 GMPPB UBE2K SMN2 RFXAP
GATA4 TAGLN SRPRA LYSET RPLP0 POLR1G TBC1D12 AK2 ACO1 MRPL33 GGNBP2 RPS8 CEP350 PRMT5 GPD1 C1D ISCA1 NDUFAF4 RPS7 TMEM106C ASAH1 CTCF KIF23 HOMER2 NSA2
LETMD1 CRTC3 SNX10 CTSG ZNF551 TFDP1 PRRC1 ST6GALNAC4 KRT33A HELLS AATF RPN1 SACM1L SQLE AKIRIN1 LRP5 GORASP2 DKK1 ARGLU1 ABHD14A ANKRD40 ZNF318 ZDHHC6 RPL38 PAAF1
PPP2R2A AIMP1 NUCB1 BARD1 SEC61B JADE1 NDUFA3 CASZ1 PDSS1 SDF2L1 ACSL3 THOC7 PTBP1 COPG1 NACA NGRN COPB1 RAB1B MTARC1 SEMA4D RPS6 HACL2 ATOX1 U2SURP C8A
MAP3K4 YIF1A PEX10 KCNAB2 RBM42 CCNC EPRS1 CAPNS1 ITGB2 CEP76 ECI1 R3HDM2 IBTK PIGB DNPH1 TMEM255A CYBA ISOC2 HERPUD1 TPCN1 PFAS UTP20 CAPZB PRKCB CEBPZ
